Organism: Homo sapiens
Source: Enrichr library LINCS L1000 Chem Pert
Set type: genes differentially expressed after treatment with a drug or compound
Resource: https://clue.io/

Up-regulated or higher (233):
ADGRG1, AFG2B, ALDH8A1, ALKBH1, ANKRD10, ANKRD12, ARAP2, ARHGEF2, ARID4B, ARL8B, ASS1, ATF3, BANP, BAZ1A, BCL2A1, BCL3, BHLHE40, BHLHE41, BIRC3, BRD2, BTG1, BTG2, BTN2A1, C21orf91, CCL20,
CCNL1, CDKN1A, CDKN2AIP, CGRRF1, CHI3L1, CHIC2, CLDN10, CLEC2B, CLK4, CRABP1, CROCCP2, CSRNP2, CXCL1, CXCL3, CXCL8, CYLD, CYP1B1, DDIT3, DNAJC6, DUSP1, DUSP10, DUSP14, DUSP2, DUSP5, DUSP6,
DUSP8, DYRK1A, DYRK3, EGR1, EGR2, EGR3, ENPEP, ETS1, FBXO28, FNBP4, FNTA, FOS, FOSB, FOSL1, FOXO4, G0S2, GADD45A, GADD45B, GATA2, GATA3, GCH1, GDF15, GEM, GLS, GNPDA1,
GTF2H1, H2AC6, H2BC12, H2BC5, H4C8, HBB, HBEGF, HDAC9, HES1, HIVEP1, HIVEP2, HLA-DQA1, HLA-DQB1, HMOX1, HSPA6, HSPBAP1, HSPH1, ICAM1, IER2, IER3, IFRD1, IL10RA, IL1B, IL24, IL2RG,
IL6, IL6R, INTS6, IRF1, IRS2, ISG20, ITM2A, JMJD6, JUNB, KDM5B, KDM6B, KDM7A, KHDC4, KHDRBS1, KLF10, KLF5, KLF6, KLHL21, KLHL24, KLK10, KRT14, KRT17, KRT23, LAMB3, LAMC2,
LARP6, LIF, LOC100505650, MAFF, MAP1LC3B, MAP2K3, MAP3K8, MCOLN1, MED13, MIR22HG, MMP3, MYC, N4BP2L1, N4BP2L2, NAA16, NEDD4L, NEU1, NFAT5, NFKB1, NFKBIA, NFKBIE, NIBAN1, NPC1, NR3C1, NR4A2,
NR4A3, NUP58, NXF1, OSER1, PAN2, PAX8, PMAIP1, PPM1A, PPM1D, PPP1R10, PPP1R15A, PRRC2C, PSPC1, PTPN2, RAB9A, RB1CC1, RBBP6, RBM15, RBM34, RCAN1, RCHY1, RELB, RIOK3, RLF, RNMT,
RRAGC, RRAGD, RSL1D1, RSRC2, RUBCNL, RUNX3, RYBP, SAV1, SDC4, SDCBP, SELE, SERTAD2, SIK3, SIRT1, SLC20A1, SLC30A1, SLC31A2, SLC3A2, SLC43A3, SLCO4A1, SMIM7, SNAPC1, SNHG32, SNX11, SOD2,
SOX9, SPEN, SPRY2, SRSF7, STX1A, SWAP70, TBC1D15, TFAP2B, TFE3, TICAM1, TMPRSS3, TNFAIP2, TNFAIP3, TNFAIP6, TPP1, TRIB3, TUFT1, TUT7, UBR4, UBXN7, UPP1, VNN1, WBP2, YTHDC1, YY1AP1,
ZBTB43, ZC3H12A, ZFP36, ZHX2, ZMYM2, ZMYM5, ZNF267, ZNF292

Down-regulated or lower (184):
B3GALNT1, KDELR3, PDIA4, PAPSS2, FKBP11, C1QA, BST2, TGFBR2, KIF20A, SKP2, CYB5A, ARPP19, ITGA4, DKK3, SPARC, GJA1, EFEMP1, EPHX1, GALNT10, CDK1, COL4A5, FHL1, SCARB2, CTSZ, TMEM109,
IGFBP2, PDGFRA, NREP, ALDH1A1, PRDX4, TCF4, RARRES1, PDGFD, PGK1, G6PD, UGDH, ASPH, FGFR3, PTGIS, TPM4, PALLD, BNIP3, HLTF, MYCBP, THBS1, MCM6, PCLAF, GSTP1, GNPTAB, TNS3,
SNAP25, CFH, SNX10, EVL, SSR1, RNASE4, DSTN, IGFBP7, H1-10, NR2F2, RHOBTB1, WNT5A, TUBB, IGFBP3, PBK, TYMS, LIPA, NBL1, EIF4EBP1, CALD1, TIMELESS, ADD3, CLIC3, ACTA2, EMP2,
DHCR24, CD99, CANX, CTSC, ALDH3A1, UCHL1, GALNT1, OAT, VCAN, DDOST, TSPAN3, CKAP4, PBX1, HMGN3, VSNL1, IDH1, AKR1B10, PEBP1, ADAM9, TMEM14A, LAMA4, ARPC1B, IFITM3, BRD3OS, GSTM3,
PLSCR4, PPP1R3C, PDIA5, PCYOX1, LSM4, P4HB, PSD3, SDC1, NQO1, PEG10, LTBP1, RTN1, RNH1, FGG, CKB, IFITM2, TWF2, PPFIBP1, CAV2, TFDP1, CDH11, PDLIM2, TUSC3, PFN2, PON2,
ICMT, LAMB1, TNFSF10, MAT2A, PCNA, TKT, NEFH, PRSS23, LAPTM4B, NME4, NDNF, DAG1, AKR1C2, CAV1, TRIP13, DKK1, NES, HMGB3, HMGCS1, AKR1C1, SOX4, TMT1A, RRM2, TOP2A, WWTR1,
DLD, GPI, SEPTIN2, TMEM47, ARPC1A, PEX11A, ZIC1, ENDOD1, B3GNT1, CCNA2, AKR1C3, SLC39A6, LGALS3BP, CALM1, TSPAN13, TM4SF1, OGFOD3, RBPMS, LPCAT1, PPIC, ACOT7, SEC23A, TMEM97, KDELR2, TPM1,
COL1A2, PGD, SCGB1A1, NT5DC2, CETN2, TXNDC15, PDIA6, GPD1L, MAGED1

Gene set: LJP006 HS578T 24H-QL-XII-47-10
